CPC013 PC3 24H-BRD-K05104363-10.0
Homo sapiens, Enrichr library LINCS L1000 Chem Pert

Set type: genes differentially expressed after treatment with a drug or compound
Resource: https://clue.io/

Up-regulated or higher (15):
ACO2, ADH5, APOE, ASRGL1, ATXN10, CORO1A, DNASE1L2, FUT9, GRID2, IGFBP1, MAIP1, NCOA3, PTK2B, SNCA, TACC2

Down-regulated or lower (14):
COA1, ANGPT2, PTPN21, AASS, CLEC7A, ARSD, PRPF18, COPS8, EIF5A, P4HA2, NPRL2, CSK, WASF3, COPS7B
